Organism: Homo sapiens
Source: Harmonizome dataset Tahoe Therapeutics Tahoe 100M Perturbation Atlas
Set type: drug perturbation
Association: gene-drug perturbation associations by differential expression of gene following drug perturbation
Measurement: gene expression by RNA-seq

Increased expression (100):
EEF2, RPS12, RPS6, ITGA2, TPT1, RPS2, RACK1, GFPT1, RPS8, RPL4, SLC7A11, CCSER1, SQSTM1, SPTBN1, CANX, PDZD8, LMO7, LOC105378220, NFAT5, SLC12A2, TNFRSF21, EIF1, HSP90B1, EXT1, KLF5,
HSP90AB1, RPS27, NCOA7, NAP1L1, PABPC1, RPS3, PARD3B, HSPA9, ST13, HSPA5, EREG, VPS13C, HSPD1, HSPA8, NEDD4L, RPS20, SEMA3C, GULP1, EIF4A2, FBXL17, TRPM7, RPLP0, AREG, LURAP1L, EEF1A1,
JAK1, RIMKLB, TRIM56, BBS9, RERE, MYO9A, CLIP1, HIVEP2, NPM1, AFF1, DST, EGFR, PTPRR, WNK1, FNIP1, RNF145, DUSP16, CADPS2, NIBAN1, XPOT, SEC61A1, IARS1, ATXN1, BPTF, EPS8,
MTDH, MYO1E, ERBIN, DYNC1H1, ANKHD1, PHF3, PCCA, RSL1D1, AGO3, OGA, TPR, CREBBP, EIF4B, SMYD3, WWOX, UTRN, GCLC, NEBL, RPL37, ASH1L, SPON1, KTN1, SLC38A1, LGALS12, RPL7

Decreased expression (100):
- FLNB (filamin B)
- THSD4 (thrombospondin type 1 domain containing 4)
- TMSB10 (thymosin beta 10)
- IL1RAPL1 (interleukin 1 receptor accessory protein like 1)
- GPRC5A (G protein-coupled receptor class C group 5 member A)
- ANXA2 (annexin A2)
- CALB1 (calbindin 1)
- MSI2 (musashi RNA binding protein 2)
- CD55 (CD55 molecule (Cromer blood group))
- GMDS (GDP-mannose 4,6-dehydratase)
- EZR (ezrin)
- MPRIP (myosin phosphatase Rho interacting protein)
- ACTN4 (actinin alpha 4)
- LRRFIP1 (LRR binding FLII interacting protein 1)
- PTMA (prothymosin alpha)
- P3H2 (prolyl 3-hydroxylase 2)
- F3 (coagulation factor III, tissue factor)
- PKM (pyruvate kinase M1/2)
- PDE4D (phosphodiesterase 4D)
- KRT18 (keratin 18)
- POTEF (POTE ankyrin domain family member F)
- ITGA6 (integrin subunit alpha 6)
- PSD3 (pleckstrin and Sec7 domain containing 3)
- CLDN4 (claudin 4)
- LAMA4 (laminin subunit alpha 4)
- ITGB4 (integrin subunit beta 4)
- MAML2 (mastermind like transcriptional coactivator 2)
- GAPDH (glyceraldehyde-3-phosphate dehydrogenase)
- LDHA (lactate dehydrogenase A)
- SERPINB5 (serpin family B member 5)
- RBM25 (RNA binding motif protein 25)
- S100A6 (S100 calcium binding protein A6)
- KRT8 (keratin 8)
- DENND1A (DENN domain containing 1A)
- PELI1 (pellino E3 ubiquitin protein ligase 1)
- C6orf132 (chromosome 6 open reading frame 132)
- NPSR1 (neuropeptide S receptor 1)
- PERP (p53 apoptosis effector related to PMP22)
- COBL (cordon-bleu WH2 repeat protein)
- ANXA11 (annexin A11)
- MYOF (myoferlin)
- ZFP36L2 (ZFP36 like 2 zinc finger CCCH-type)
- MCU (mitochondrial calcium uniporter)
- AOPEP (aminopeptidase O (putative))
- ACTG1 (actin gamma 1)
- ATP5F1B (ATP synthase F1 subunit beta)
- EPHA2 (EPH receptor A2)
- CAV2 (caveolin 2)
- PTPRK (protein tyrosine phosphatase receptor type K)
- FGD4 (FYVE, RhoGEF and PH domain containing 4)
- VCL (vinculin)
- AKAP13 (A-kinase anchoring protein 13)
- ETNK1 (ethanolamine kinase 1)
- UBE2H (ubiquitin conjugating enzyme E2 H)
- PHLDA1 (pleckstrin homology like domain family A member 1)
- RAB7A (RAB7A, member RAS oncogene family)
- PIK3AP1 (phosphoinositide-3-kinase adaptor protein 1)
- KRT19 (keratin 19)
- TPI1 (triosephosphate isomerase 1)
- DIAPH1 (diaphanous related formin 1)
- SLCO1B3 (solute carrier organic anion transporter family member 1B3)
- PRELID2 (PRELI domain containing 2)
- SH3D19 (SH3 domain containing 19)
- ANO1 (anoctamin 1)
- NCOR2 (nuclear receptor corepressor 2)
- PALLD (palladin, cytoskeletal associated protein)
- EGR1 (early growth response 1)
- DSG3 (desmoglein 3)
- ESYT2 (extended synaptotagmin 2)
- MYO5B (myosin VB)
- HMGA1 (high mobility group AT-hook 1)
- CARMIL1 (capping protein regulator and myosin 1 linker 1)
- RPL35A (ribosomal protein L35a)
- RPS24 (ribosomal protein S24)
- PFN1 (profilin 1)
- LOC112694756 (uncharaterized LOC112694756)
- RPL32 (ribosomal protein L32)
- TJP1 (tight junction protein 1)
- PRSS3 (serine protease 3)
- PPARG (peroxisome proliferator activated receptor gamma)
- PLAC8 (placenta associated 8)
- STAT1 (signal transducer and activator of transcription 1)
- YBX1 (Y-box binding protein 1)
- NFIA (nuclear factor I A)
- RPS19 (ribosomal protein S19)
- RCOR1 (REST corepressor 1)
- STK39 (serine/threonine kinase 39)
- TBL1XR1 (TBL1X/Y related 1)
- FOXO3 (forkhead box O3)
- FOSL1 (FOS like 1, AP-1 transcription factor subunit)
- RAP1B (RAP1B, member of RAS oncogene family)
- LAMB3 (laminin subunit beta 3)
- LIMA1 (LIM domain and actin binding 1)
- FERMT1 (FERM domain containing kindlin 1)
- JUP (junction plakoglobin)
- RREB1 (ras responsive element binding protein 1)
- ZC3HAV1 (zinc finger CCCH-type containing, antiviral 1)
- TRIM2 (tripartite motif containing 2)
- KLF12 (KLF transcription factor 12)
- RAD51B (RAD51 paralog B)

Gene set: 9-ING-41_LoVo
9-ING-41 perturbation in LoVo cell line (Tahoe Therapeutics)
